Organism: Homo sapiens
Source: Enrichr library LINCS L1000 Chem Pert
Set type: genes differentially expressed after treatment with a drug or compound
Resource: https://clue.io/

Up-regulated or higher (70):
ABCA5 ACTG1 ADCY2 AMDHD2 ANP32A AP1M2 APOE ASRGL1 ATP2B1 ATXN1 BAHCC1 BIN1 BLM BTF3P11 C2CD5 CACNG5 CBX3 CCL25 CCR9 CDHR1 COL8A2 CRY2 DCAF10 DNAH9 DRD2
EDA2R ERC2 ERLIN1 FBXO11 FUT1 HNF4G HSD17B11 JUN KIF2C KRT31 MAIP1 MNAT1 NOP14-AS1 NPAS1 NPEPL1 NQO2 PHKB PKLR PLXDC1 PLXNA1 PODXL PPP1R14B PROS1 PRX REEP4
RFPL2 RFX1 RGS5 RPA1 RPL18 RREB1 SH3BP5 SIKE1 SLC22A1 SLC30A10 SLC3A2 SOX11 SPPL2B SSTR3 THAP11 TRIM13 UNC93B1 ZNF821 ZNF83 ZNF862

Down-regulated or lower (72):
- WASF3 (WASP family member 3)
- ATP8B4 (ATPase phospholipid transporting 8B4 (putative))
- GPLD1 (glycosylphosphatidylinositol specific phospholipase D1)
- COLGALT2 (collagen beta(1-O)galactosyltransferase 2)
- ERAL1 (Era like 12S mitochondrial rRNA chaperone 1)
- CES3 (carboxylesterase 3)
- ACTB (actin beta)
- CNOT4 (CCR4-NOT transcription complex subunit 4)
- CASK (calcium/calmodulin dependent serine protein kinase)
- ALDH9A1 (aldehyde dehydrogenase 9 family member A1)
- CEP135 (centrosomal protein 135)
- CNIH1 (cornichon family member 1)
- ZNF274 (zinc finger protein 274)
- COL18A1 (collagen type XVIII alpha 1 chain)
- EGFR (epidermal growth factor receptor)
- GPATCH3 (G-patch domain containing 3)
- TFDP1 (transcription factor Dp-1)
- BID (BH3 interacting domain death agonist)
- DENR (density regulated re-initiation and release factor)
- ARPC4 (actin related protein 2/3 complex subunit 4)
- CLEC4A (C-type lectin domain family 4 member A)
- BTD (biotinidase)
- FRAT1 (FRAT regulator of Wnt signaling pathway 1)
- BIRC2 (baculoviral IAP repeat containing 2)
- HK2 (hexokinase 2)
- ANK1 (ankyrin 1)
- CGREF1 (cell growth regulator with EF-hand domain 1)
- CPOX (coproporphyrinogen oxidase)
- IL1R1 (interleukin 1 receptor type 1)
- CD84 (CD84 molecule)
- RFC2 (replication factor C subunit 2)
- ZSCAN18 (zinc finger and SCAN domain containing 18)
- ERN1 (endoplasmic reticulum to nucleus signaling 1)
- CEACAM3 (CEA cell adhesion molecule 3)
- RRN3 (RNA polymerase I transcription factor RRN3)
- COX7A2 (cytochrome c oxidase subunit 7A2)
- LSR (lipolysis stimulated lipoprotein receptor)
- CBFA2T2 (CBFA2/RUNX1 partner transcriptional co-repressor 2)
- C11orf58 (chromosome 11 open reading frame 58)
- CYP2C9 (cytochrome P450 family 2 subfamily C member 9)
- BBIP1 (BBSome interacting protein 1)
- STAT5B (signal transducer and activator of transcription 5B)
- ALPK1 (alpha kinase 1)
- ARHGAP28 (Rho GTPase activating protein 28)
- ZSCAN2 (zinc finger and SCAN domain containing 2)
- ESRRA (estrogen related receptor alpha)
- FXYD3 (FXYD domain containing ion transport regulator 3)
- CLIC1 (CLIC family member 1)
- GTF2H3 (general transcription factor IIH subunit 3)
- OXCT1 (3-oxoacid CoA-transferase 1)
- COL11A2 (collagen type XI alpha 2 chain)
- AKT1 (AKT serine/threonine kinase 1)
- ASS1 (argininosuccinate synthase 1)
- CDH2 (cadherin 2)
- CDC16 (cell division cycle 16)
- IQGAP1 (IQ motif containing GTPase activating protein 1)
- ZSWIM1 (zinc finger SWIM-type containing 1)
- APOL3 (apolipoprotein L3)
- CD6 (CD6 molecule)
- ATP5MJ (ATP synthase membrane subunit j)
- DEGS1 (delta 4-desaturase, sphingolipid 1)
- ARMH3 (armadillo like helical domain containing 3)
- CA12 (carbonic anhydrase 12)
- MTCL1 (microtubule crosslinking factor 1)
- CDKN2D (cyclin dependent kinase inhibitor 2D)
- BTN3A1 (butyrophilin subfamily 3 member A1)
- APOL5 (apolipoprotein L5)
- EPS8L2 (EPS8 signaling adaptor L2)
- KXD1 (KxDL motif containing 1)
- HAVCR1 (hepatitis A virus cellular receptor 1)
- CLEC16A (C-type lectin domain containing 16A)
- CCL22 (C-C motif chemokine ligand 22)

Gene list: CPC006 HCC515 24H-methylene blue-10.0
